Gene list: Genes Down-Regulated In Expression In Cerebrum Of 22 Wk R6/1 HD Mice GSE3621
Species: Mus musculus
Database: Enrichr library HDSigDB Mouse 2021
Study: GSE3621
Set type: gene signatures collected for Huntington's disease research
Resource: https://www.hdinhd.org/

Genes (515):
Fgfr3 Ddn Lrtm2 Grm2 Dnajb5 Slc8a2 Agt Faim2 Tmem191 Itpka Oprk1 Srf Rgs20 Inpp4a Lpl Cth Myo3b Cyp46a1 Col25a1 Junb Camk2a Kcnj10 Cck Lynx1 Cbr3
Cpne4 Garem1 Fbxw7 Kcnma1 Igf1 Doc2b Susd2 Septin5 Ptpn5 Prkcb Ajap1 Elfn1 Rgs4 Stxbp6 Cpne7 Dlgap3 Phactr1 Fam131a Trib1 Nptxr Spred1 Ccn4 Chst11 Pitpnc1 Plekhg1
Tmem121b Fezf2 Tafa1 Fam163a Rhobtb2 Plekhg4 Socs2 Cplx3 Frzb Prickle1 Myo1b Gng7 Syt17 Pde7b Ecel1 Bhlhe40 Plk5 Actn1 Acvr1c Dusp6 Ldb2 Dio2 Dusp1 Adrb1 Vwa1
Psd Sema4a Pak6 Pamr1 Slc24a2 Lhx6 Ttc14 Ighm Cacng3 Dmp1 Cartpt Doc2a Cox6a2 Itih3 Glul Rasl11b B3gnt2 Pdyn Rgs2 Mal Abi3bp Nlk Dapk1 Rerg Nrsn1
Dpf1 Nwd2 Egr3 Zg16 Pitpnm3 Neurl1b Sdf2l1 Tmc7 Syne1 Nab2 Galntl6 Pth2r Avpi1 Pou3f1 Npas2 Adarb2 Rassf3 Sdr39u1 Ypel2 Tbc1d30 Ramp3 Lrrtm1 Rgcc Mast3 Pcdh8
Cacna1h Lzts3 Mgll Lamp5 Lmo4 Spag5 Lin7b Insl5 Rgs12 Nell1 Arf3 Grm3 Rxrg Cplx2 Npy2r Adora2a Dusp14 Egr4 Cyp11a1 Hspa1a Camkv Rph3a Pradc1 Kctd1 Gad1
Gsg1l Glt8d2 Atp1a2 Per1 Nrn1 Trim9 Camkk2 Serpinb8 Pde2a Smpd3 Dsp Adgrb2 Kcnb1 Tyro3 Slc6a11 Nrgn Fosb Dynll1 Foxp2 Cacnb1 Cbln4 Vstm2l Gpr83 Col6a1 Synpo
Rapgef5 Nptx2 Otof Slc35d3 Rasgef1b Lemd1 Jcad Zmynd8 Il33 Nr2e1 Myo5b Plk2 Ier5 Nr4a2 Tcf7l2 Slc18a2 Etnppl Foxp1 Nin Pitpnm2 Ldhd Cd34 Fam43a Kctd16 Tamalin
Hpca Slc17a7 Spata2l Rasgef1a Camk1g Gpr88 Rgs14 Rskr Lratd1 Rhbdl3 Pthlh Rasd1 Jph4 Aldoc Tacr3 Rnf39 Pmepa1 Slc26a8 Nell2 Rtn4rl2 Th Ido1 Wwc1 Zmat4 Spink8
Wnt9a Rspo2 Hs3st2 Rasgrp1 Myh7 Npy Cpne5 Prmt8 Adra1b Dkk3 Sst Ngef Inf2 Ppp1r1b Dusp7 Sstr4 Adcy5 Vipr1 Tesc Baiap2 Rtn4r Prkg2 Homer1 Zdhhc22 Hrh3
Pcp4 Galnt9 Pdp1 Cenpw Egr1 Kcnj9 Actr1b Myl4 Zfpm1 Neto1 Htr1a Daam1 Osbpl3 Gpr6 Rab40b Hspa1b Ncs1 Ryr1 Noxred1 Stac2 Tmem132d Tac1 Dpy19l1 Pde10a Rgs11
Myt1l Oxt Trim59 Sec14l1 Klf10 C1ql2 Sdk2 Myh6 Hrk Cacna2d3 Rarb Smoc2 Ccn2 Kcnn1 Avp Bdnf Tnfrsf25 Pdzd2 Kalrn Slc24a4 Ttyh1 Dlg4 Bmper Rin1 Ripor2
Bcl11b Dagla Ttc9b Spa17 Neu2 Gp1bb Ak5 Slc1a2 Ntsr2 Stard8 Adcy9 Sh2d5 Vstm2b Ankrd33b Sstr2 Fam81a Atp2b2 Drd2 Syt7 Ret Nr4a3 Ptges3l Gucy1a1 Cacnb3 Vxn
Dclk3 Ptk2b Enc1 Camk2n1 Rasd2 Kcnc2 Stim2 Scn4b Nos1ap Sh3rf2 Ovgp1 Ccl25 Cx3cl1 Pcsk2 Prss23 Kcnv1 Hs3st4 Sertad1 Tmem158 Cfap300 Il1rap Tiam2 Akap5 Stk32c Kcnip2
Prkcd Arpp21 Elmo1 Ppp1r1a Arg2 Drd1 Arc Ptgs2 P4ha1 Dnajc21 Kif17 Chn1 Fgf11 Net1 Stx1a Lypd6 Baz1a Sipa1l1 Cpne9 Kcnh3 Shisa7 Rimbp2 Pex5l Kcnh5 Sema7a
Nr4a1 Shox2 Rgs16 Rasgrp2 Pde1b Trpc6 Adgrb1 B3galt2 Slc30a3 Efhd2 Hlf Crhbp Tnnc1 Rasgrf2 Npas4 Wipf3 Kcns2 Igfbp4 Pmch Igfbp5 Gfra2 Arhgef17 Rspo1 Wnt4 Mapk4
Iqgap2 Gria3 Npy1r Penk Kcng1 Khdrbs3 Sox11 Slc6a3 Mei1 Rasl10a Rilpl1 Tnnt2 Ier5l Epop Matn2 Npas1 Necab3 Tmem40 Limd2 Ano3 Elapor1 Npnt Sorcs3 Kcnk13 Chrm1
Sema3c Rgs7bp Cracdl R3hdm1 Ssbp4 Oxtr Arpp19 Vip Ddit4l Crh Olfm1 Chst1 Cdkn1a Dmkn Actn2 Lingo1 Tnnt1 Arhgap25 Hapln1 Myrip Cbln2 Rgs9 Gcnt2 Stk26 Tafa2
Pip5kl1 Syndig1l Pcp4l1 Syt6 Slc10a4 Lix1 Htr4 Ccni Dclk1 Kcnq5 Lrrtm4 Atp2b1 Lgi2 Rorb Chrm3 Pkp2 Serpina9 Fam20c Nexn Tmem44 Plcb1 Lhx2 Homer2 Lypd1 Plxnd1
Necab2 Lrrc75a Qrfpr Egr2 Inka2 Extl1 Cit Cux2 Arhgap33 Fjx1 Catsperz Cckbr Adamts3 Pstpip2 Dgkz Klc1 Txlng Fosl2 Herc6 Ociad2 Neurod6 Fst Baalc Ankrd63 Fat3
Dlk2 Synpo2 Fhdc1 Wfs1 Klhl40 Col5a1 Erc2 Amn Chrdl1 Mmp17 Fam163b Gfod1 Bnip5 Kcnab3 Ctxn1
